# CPC009 MCF7 6H-BRD-K51302260-10.0

Organism: Homo sapiens
Source: Enrichr library LINCS L1000 Chem Pert
Set type: genes differentially expressed after treatment with a drug or compound
Resource: https://clue.io/

Up-regulated or higher (31):
ITSN1, ZNF132, GATA3, AP3D1, AK2, MVB12B, ARG2, GATD3, GOLGA3, CD163, EPS8, LONP2, TPI1, ATF7IP, AHNAK, PNLIPRP2, NPAS1, BCR, LIMCH1, BAZ2A, ARHGAP35, GNL3L, CTRB2, FAM234B, TRAM2,
IL16, PTK2B, PRDM16, NR2F6, DTL, ADRA1A

Down-regulated or lower (29):
ZNHIT3, OXA1L, WDR83OS, MIA2, SYT11, ZNHIT2, GABRA6, ZNHIT6, ZNF79, SYT1, ZNF783, PGRMC1, DDR2, ENSA, SLC25A46, LGALS8, CDK9, SLC38A7, PRAF2, CPNE3, HSPH1, FBXO21, CLU, NFKBIE, TERF2IP,
ZNF787, IGFBP1, GAPDH, CEP68
